NSF
Homo sapiens, Harmonizome dataset LINCS L1000 CMAP CRISPR Knockout Consensus Signatures

N-ethylmaleimide-sensitive factor.  (NCBI Entrez Gene Database, 4905)

Link: https://ncbi.nlm.nih.gov/gene/4905
Set type: gene perturbation
Association: gene-gene associations by differential expression of gene A following perturbation of gene B
Measurement: gene expression by L1000 assay

Increased expression (250):
PRDX2, BST2, MMP1, XIC, ZMIZ1, IFITM1, UAP1, JCHAIN, CDC20, KLHL9, SLC37A4, CCDC92, ANKRD10, FKBP11, CCL4, TIMP3, PDGFA, ASS1, TSPAN7, CSRP1, FABP1, NVL, ORM1, CDA, LBH,
FIS1, SIRT3, CPT1A, MLXIP, THBS4, CTH, ADIRF, FZD7, KCTD5, SEMA3C, GOLM1, INPP5A, ST6GAL1, SLC7A1, SEC16A, C9, DKK3, POU2AF1, USP22, PDCD4, ANO1, SPRED2, KRT14, SPINK1, BGN,
SLC7A5, SLC22A1, BRD4, COMP, HMGB1, EIF5B, MAF, CRP, SEMA4C, RXRA, PLAT, ZBTB35, NR4A2, GRAMD2B, MMP3, ADGRG2, ALB, CSNK1E, LAMB3, UGT2B4, SORBS1, CD81, LGR4, FOXO1, PKD1P1,
FUS, CROCCP2, PER3, MT1G, NAV2, WWP2, MPRIP, ACADVL, ZCCHC24, SH3BGRL3, AMIGO2, ITM2C, EPS8, ARGLU1, TBCD, SPG7, MPPED2, MT1M, TXLNA, TMT1A, SMTN, AKAP8, KRT15, COL16A1, STK26,
HSPA6, INHBA, BAMBI, SLC35E2B, ASAH1, NCAM1, LRRFIP1, FAXDC2, MXD4, DEGS1, KCNN2, LAMC2, N4BP2L2, WDR45, RBM47, CYP2E1, NSUN5P1, TSC2, SAA4, G0S2, LPIN2, NPIPA1, SLC38A4, LYPD1, AZGP1,
CCL5, DNM1L, ITIH1, VPS37B, RNPS1, SFRP4, ZNF281, CCNF, MMP9, ZFP36L1, CSGALNACT1, CXCR4, SERPINA4, GBA1LP, RFC5, NKG7, CYP1B1, ADK, INSIG1, MFSD1, PTN, UBL3, HOOK2, MICU2, SRRM2,
NFIC, PICALM, COL6A2, ISLR, CHI3L1, PIEZO1, VEGFA, TTC3, MT1H, SMAD7, NCOR2, SFRP1, CRYL1, NFIB, NUDT4, HBP1, ATG2A, KRT17, MCM7, BCHE, PRKCZ, UFM1, CYP27B1, INSR, SEMA5A,
DMD, IRS2, MXI1, AFM, WBP1L, SIDT2, HP, RBPJ, DDIT4, RNF10, PDLIM4, TRPM4, POSTN, SKIC2, COL14A1, CYP2C8, MT1X, SRSF11, RSRP1, NUMA1, MSX1, TIMP1, SEC62, PCK1, SCGB2A2,
ABL1, TTR, MYLK, GUK1, GAS6, HEPH, AHSG, ZNF423, PFKM, ERGIC2, PTCH1, ARID5B, CTDSP1, EIF2AK3, MAEA, RNPEP, HPR, TMBIM6, APOF, PHLDA1, VPS51, ZBED1, TST, CHCHD7, SERPINA7,
ACAD8, OAZ1, LPAR6, CD9, TAGLN, OXTR, IL17RB, CITED2, ARPC1B, PAN2, PLXNA1, APOA2, RCBTB2, ANAPC5, PCCB, MCOLN1, NFATC3, AKR1D1, PDPK1, KCNK1, VCL, PRSS8, CYFIP2, RBM26, PIK3CD

Decreased expression (249):
MAP7, SPINK2, CLU, NEBL, CFD, S100A8, NRCAM, ADM, SSBP2, LAMP3, CPVL, MEN1, CASP2, NIBAN1, ALCAM, MYOF, CD36, CSTA, CPA3, GJA1, ADGRE1, TLK2, HBB, H2BC5, IGFBP2,
CX3CR1, NTS, ADA, DCUN1D4, S100A7, MME, SLC15A2, PTPRK, NMU, PRAME, MAL, TNFAIP6, PCSK1, TFRC, EMX2, TUBB6, TYRP1, CHGB, GUSBP3, IGF2BP3, ALDH1A1, HOXB2, AKR1C3, CXCL10, S100A9,
NRIP3, DKK1, PTGER4, SPOCK1, ASCL1, WIF1, RGCC, TNFSF10, PKIG, RHOBTB3, ABLIM1, HOXB6, KLK11, ANOS1, CEP15, EFR3A, GCH1, NNMT, TACSTD2, ZNF652, JUN, F13A1, PNMA2, CAMK2N1, ADAM28,
NDUFB5, CYB5A, C3, RAB11FIP1, ENOPH1, MAGEA3, FABP7, ARHGEF3, TBC1D8, TFEC, IFT57, MNDA, LGALS2, CXADR, GALC, LRP2, IKBKE, SELL, PITX3, FABP5, COL4A5, GRIA2, GALNT7, HACD3, TP53I3,
HERC5, BEX1, SRC, SCARB2, COPS7A, BCL11A, TNFSF4, GUCY1A1, EIF5A, CCP110, ISG20, ACE2, ZNF512B, SNX11, SLC47A1, PHACTR2, P2RY14, SLC2A5, FMO1, PUF60, INSM1, AOX1, FAM131A, APOBEC3A, RHOH,
AGPS, KHDRBS3, CXCL14, CHI3L2, FNDC3B, MTCL1, CTTN, FSD1, EAF2, RPS4Y1, AOC1, SECTM1, PERP, ACSL1, MYH10, EVI2A, CD1E, SPRING1, HOXB7, GRB2, SCD5, HHEX, TM4SF1, HK2, ASPA,
SRPX, PCSK1N, CD86, BATF3, LPAR1, BMP4, RGS2, MAP3K5, ANGPT1, LY86, IL1B, DERA, LY96, MYRF, F2RL1, IL13RA2, KDM5D, AQP4, FABP4, GALNT12, NOL11, ALDH3A2, RRAGD, REG3A, APLP1,
SPATS2L, AKR1B10, EREG, CHMP5, SNTB1, H2AC6, ATP5F1C, MCUB, ST6GALNAC5, SYT1, HACD1, POPDC3, TSPO, CTNND1, GGT1, FLT3, SLC1A3, GASK1B, DCBLD2, GPM6A, FKBP5, SLC7A7, ABHD17B, STAC, MVP,
SLC39A8, BBOX1, TPM4, KYNU, CA9, FCER1A, LGALS1, KLF4, CD48, ST18, KCNJ2, SEZ6L2, PDE8B, RBMS1, PDP1, TIMP2, HS2ST1, NPR3, DDX10, LOX, AKAP1, FCGBP, GLIPR1, SHOX2, MAGEB2,
TUBB2A, ARMCX1, IL33R, TIMM9, BCL2A1, TRIM38, EXOC5, KCNK3, TOX, DNMT3A, TMEM14A, DRAM1, TMEM176A, ASRGL1, SAMHD1, LMO3, CCL8, LRRC37A3, CERS6, RIMS2, MRPL39, DEFA5, HOPX, EDEM3
